Organism: Homo sapiens
Source: Harmonizome dataset CMAP Signatures of Differentially Expressed Genes for Small Molecules
Set type: small molecule perturbation
Association: gene-small molecule associations by differential expression of gene following small molecule perturbation
Measurement: gene expression by microarray

Increased expression (100):
ABCC6, ADAM8, ALMS1, ALOXE3, APP, ARL4C, ARMC7, ATG4B, CACNG4, CACYBP, CATSPERZ, CCDC40, CCL20, CD55, CD86, CFLAR, CPNE1, CREM, CSNK1D, CYP27A1, DDX17, DEAF1, DOLK, DUSP4, ELMO2,
ESS2, FMOD, FTH1, FZD4, GAB2, GABPB1, GAS2L1, GEM, GLRX3, GNB1L, HEG1, HMOX1, IDS, IL1RN, IL24, INHBA, INTS5, JAG1, JOSD1, KIF3C, KIZ, KMT5A, KYNU, LRRC37A3, LSP1,
MAPRE2, MCL1, MPV17, MPZL1, MRNIP, NDUFB7, NIPAL2, NR4A1, NR4A2, NR4A3, NSD1, OLR1, PATZ1, PIK3IP1, PILRA, PLPP1, PPIL2, PRDM4, PTGDS, RAB11B, RBM14, RGS12, RHOB, RUNX1, RUNX1T1,
SDC2, SEC22B, SFSWAP, SGK1, SGTA, SH2D1A, SH2D3A, SLC16A10, SLC26A2, SLC6A3, SLN, SMG5, SNAPC4, SORBS3, SPOUT1, SULT2B1, TAP2, TARP, THBS1, TLE5, TNS1, TRAF1, YIPF2, YIPF4, ZSCAN32

Decreased expression (100):
- ABHD3 (abhydrolase domain containing 3, phospholipase)
- ACYP2 (acylphosphatase 2)
- ADRB2 (adrenoceptor beta 2)
- AGL (amylo-alpha-1,6-glucosidase and 4-alpha-glucanotransferase)
- ANKRA2 (ankyrin repeat family A member 2)
- AP1G2 (adaptor related protein complex 1 subunit gamma 2)
- AP5S1 (adaptor related protein complex 5 subunit sigma 1)
- ARFGAP2 (ARF GTPase activating protein 2)
- ATAD3A (ATPase family AAA domain containing 3A)
- ATP11B (ATPase phospholipid transporting 11B (putative))
- AZI2 (5-azacytidine induced 2)
- BAP1 (BRCA1 associated deubiquitinase 1)
- BRIX1 (biogenesis of ribosomes BRX1)
- BRPF1 (bromodomain and PHD finger containing 1)
- C1D (C1D nuclear receptor corepressor)
- CASP8AP2 (caspase 8 associated protein 2)
- CBFA2T3 (CBFA2/RUNX1 partner transcriptional co-repressor 3)
- CCP110 (centriolar coiled-coil protein 110)
- CD302 (CD302 molecule)
- CD69 (CD69 molecule)
- CHST12 (carbohydrate sulfotransferase 12)
- CISH (cytokine inducible SH2 containing protein)
- CLASP1 (cytoplasmic linker associated protein 1)
- CPOX (coproporphyrinogen oxidase)
- CSF3R (colony stimulating factor 3 receptor)
- DCP2 (decapping mRNA 2)
- DNAJB14 (DnaJ heat shock protein family (Hsp40) member B14)
- DPYSL2 (dihydropyrimidinase like 2)
- ERMP1 (endoplasmic reticulum metallopeptidase 1)
- FLT3 (fms related receptor tyrosine kinase 3)
- GPD1L (glycerol-3-phosphate dehydrogenase 1 like)
- HDAC4 (histone deacetylase 4)
- HEATR3 (HEAT repeat containing 3)
- HIRA (histone cell cycle regulator)
- HMG20A (high mobility group 20A)
- IMPACT (impact RWD domain protein)
- INPPL1 (inositol polyphosphate phosphatase like 1)
- ITPRID2 (ITPR interacting domain containing 2)
- KATNBL1 (katanin regulatory subunit B1 like 1)
- KIFAP3 (kinesin associated protein 3)
- LACTB2 (lactamase beta 2)
- LBR (lamin B receptor)
- LINC00339 (long independently transcribed non-coding RNA 339)
- LOC202181
- MEAF6 (MYST/Esa1 associated factor 6)
- MED4 (mediator complex subunit 4)
- MEST (mesoderm specific transcript)
- MLLT11 (MLLT11 transcription factor 7 cofactor)
- MNDA (myeloid cell nuclear differentiation antigen)
- MPP1 (MAGUK p55 scaffold protein 1)
- MRPL2 (mitochondrial ribosomal protein L2)
- MSL2 (MSL complex subunit 2)
- MYL12B (myosin light chain 12B)
- NAA16 (N-alpha-acetyltransferase 16, NatA auxiliary subunit)
- NAA50 (N-alpha-acetyltransferase 50, NatE catalytic subunit)
- NCBP3 (nuclear cap binding subunit 3)
- NDE1 (nudE neurodevelopment protein 1)
- NEIL3 (nei like DNA glycosylase 3)
- NIPSNAP2 (nipsnap homolog 2)
- NUBP2 (NUBP iron-sulfur cluster assembly factor 2, cytosolic)
- NUCB2 (nucleobindin 2)
- NUP93 (nucleoporin 93)
- OIP5 (Opa interacting protein 5)
- PCDHGB5 (protocadherin gamma subfamily B, 5)
- PCNP (PEST proteolytic signal containing nuclear protein)
- PDSS2 (decaprenyl diphosphate synthase subunit 2)
- PEX12 (peroxisomal biogenesis factor 12)
- PIN1 (peptidylprolyl cis/trans isomerase, NIMA-interacting 1)
- PLCD1 (phospholipase C delta 1)
- PNRC1 (proline rich nuclear receptor coactivator 1)
- PPCS (phosphopantothenoylcysteine synthetase)
- PPM1G (protein phosphatase, Mg2+/Mn2+ dependent 1G)
- PPP6R3 (protein phosphatase 6 regulatory subunit 3)
- PPT1 (palmitoyl-protein thioesterase 1)
- PRELID3B (PRELI domain containing 3B)
- PRR3 (proline rich 3)
- PTBP2 (polypyrimidine tract binding protein 2)
- RBM7 (RNA binding motif protein 7)
- RCBTB2 (RCC1 and BTB domain containing protein 2)
- RPAP3 (RNA polymerase II associated protein 3)
- RPL23AP32 (ribosomal protein L23a pseudogene 32)
- RSBN1 (round spermatid basic protein 1)
- SF3B4 (splicing factor 3b subunit 4)
- SIRT6 (sirtuin 6)
- SLC25A15 (solute carrier family 25 member 15)
- SLCO4A1 (solute carrier organic anion transporter family member 4A1)
- SS18L1 (SS18L1 subunit of BAF chromatin remodeling complex)
- SUPT5H (SPT5 homolog, DSIF elongation factor subunit)
- TENT5A (terminal nucleotidyltransferase 5A)
- TFB2M (transcription factor B2, mitochondrial)
- TJP2 (tight junction protein 2)
- TMBIM4 (transmembrane BAX inhibitor motif containing 4)
- TMEM267 (transmembrane protein 267)
- TOPORS (TOP1 binding arginine/serine rich protein, E3 ubiquitin ligase)
- TRAPPC2L (trafficking protein particle complex subunit 2L)
- TRMT11 (tRNA methyltransferase 11)
- TSR2 (TSR2 ribosome maturation factor)
- TTBK2 (tau tubulin kinase 2)
- UPF3B (UPF3B regulator of nonsense mediated mRNA decay)
- ZNF426 (zinc finger protein 426)

Gene list: syrosingopine-1761
